Experiment: linc1473 experiment 121
Species: Mus musculus
Database: LncRNA2Target, expression changes after lncRNA knockdown or overexpression

Genes that go down (1):
Lbh
